Gene set: Almonertinib (mesylate)_SW 1088
Species: Homo sapiens
Database: Harmonizome dataset Tahoe Therapeutics Tahoe 100M Perturbation Atlas
Description: Almonertinib (mesylate) perturbation in SW 1088 cell line (Tahoe Therapeutics)
Set type: drug perturbation
Association: gene-drug perturbation associations by differential expression of gene following drug perturbation
Measurement: gene expression by RNA-seq

Increased expression (100):
- NAMPT (nicotinamide phosphoribosyltransferase)
- COL6A3 (collagen type VI alpha 3 chain)
- FTH1 (ferritin heavy chain 1)
- FAM13A (family with sequence similarity 13 member A)
- ELL2 (elongation factor for RNA polymerase II 2)
- NDRG1 (N-myc downstream regulated 1)
- HYCC1 (hyccin PI4KA lipid kinase complex subunit 1)
- ERO1A (endoplasmic reticulum oxidoreductase 1 alpha)
- VIM (vimentin)
- SCD (stearoyl-CoA desaturase)
- SPTBN1 (spectrin beta, non-erythrocytic 1)
- TENT5A (terminal nucleotidyltransferase 5A)
- RAB1A (RAB1A, member RAS oncogene family)
- CD109 (CD109 molecule)
- ITGA5 (integrin subunit alpha 5)
- HELZ (helicase with zinc finger)
- ARRDC3 (arrestin domain containing 3)
- ATP13A3 (ATPase 13A3)
- RAB8B (RAB8B, member RAS oncogene family)
- TMSB10 (thymosin beta 10)
- PTPRM (protein tyrosine phosphatase receptor type M)
- ESYT2 (extended synaptotagmin 2)
- SLC2A1 (solute carrier family 2 member 1)
- UGCG (UDP-glucose ceramide glucosyltransferase)
- P4HB (prolyl 4-hydroxylase subunit beta)
- BHLHE40 (basic helix-loop-helix family member e40)
- FLNB (filamin B)
- TRIO (trio Rho guanine nucleotide exchange factor)
- LOX (lysyl oxidase)
- HNRNPA1 (heterogeneous nuclear ribonucleoprotein A1)
- SPAG9 (sperm associated antigen 9)
- INSIG1 (insulin induced gene 1)
- ENO1 (enolase 1)
- SLC25A37 (solute carrier family 25 member 37)
- ANXA2 (annexin A2)
- PLOD2 (procollagen-lysine,2-oxoglutarate 5-dioxygenase 2)
- SPARC (secreted protein acidic and cysteine rich)
- DSCAM (DS cell adhesion molecule)
- LGALS3 (galectin 3)
- PAG1 (phosphoprotein membrane anchor with glycosphingolipid microdomains 1)
- IL6 (interleukin 6)
- HAPSTR1 (HUWE1 associated protein modifying stress responses)
- ANXA1 (annexin A1)
- DDIT4 (DNA damage inducible transcript 4)
- DPYSL2 (dihydropyrimidinase like 2)
- SOD2 (superoxide dismutase 2)
- YME1L1 (YME1 like 1 ATPase)
- ZMIZ1 (zinc finger MIZ-type containing 1)
- UBA6 (ubiquitin like modifier activating enzyme 6)
- RNF145 (ring finger protein 145)
- HOOK2 (hook microtubule tethering protein 2)
- RND3 (Rho family GTPase 3)
- UBC (ubiquitin C)
- SLC6A6 (solute carrier family 6 member 6)
- UBE2D3 (ubiquitin conjugating enzyme E2 D3)
- SQSTM1 (sequestosome 1)
- HILPDA (hypoxia inducible lipid droplet associated)
- PHLDA1 (pleckstrin homology like domain family A member 1)
- AKAP9 (A-kinase anchoring protein 9)
- CYLD (CYLD lysine 63 deubiquitinase)
- ZNF292 (zinc finger protein 292)
- COPA (coat protein complex I subunit alpha)
- PCBP2 (poly(rC) binding protein 2)
- FLNA (filamin A)
- SLC2A3 (solute carrier family 2 member 3)
- DLG1 (discs large MAGUK scaffold protein 1)
- HNRNPH1 (heterogeneous nuclear ribonucleoprotein H1)
- NCOR1 (nuclear receptor corepressor 1)
- PLAUR (plasminogen activator, urokinase receptor)
- KCNMA1 (potassium calcium-activated channel subfamily M alpha 1)
- WDFY2 (WD repeat and FYVE domain containing 2)
- RPL5 (ribosomal protein L5)
- FMNL2 (formin like 2)
- NFKB1 (nuclear factor kappa B subunit 1)
- GNPDA1 (glucosamine-6-phosphate deaminase 1)
- KLF7 (KLF transcription factor 7)
- COLEC11 (collectin subfamily member 11)
- COL1A2 (collagen type I alpha 2 chain)
- FNBP1L (formin binding protein 1 like)
- RAP1B (RAP1B, member of RAS oncogene family)
- WASF2 (WASP family member 2)
- APOL2 (apolipoprotein L2)
- TENT2 (terminal nucleotidyltransferase 2)
- CLEC1B (C-type lectin domain family 1 member B)
- S100A9 (S100 calcium binding protein A9)
- NUFIP2 (nuclear FMR1 interacting protein 2)
- ORC4 (origin recognition complex subunit 4)
- STK10 (serine/threonine kinase 10)
- ROBO1 (roundabout guidance receptor 1)
- ADM (adrenomedullin)
- PUM2 (pumilio RNA binding family member 2)
- NUS1 (NUS1 dehydrodolichyl diphosphate synthase subunit)
- USP3 (ubiquitin specific peptidase 3)
- RSRC2 (arginine and serine rich coiled-coil 2)
- SRP54 (signal recognition particle 54)
- EHBP1 (EH domain binding protein 1)
- PGK1 (phosphoglycerate kinase 1)
- COL5A2 (collagen type V alpha 2 chain)
- TIMP2 (TIMP metallopeptidase inhibitor 2)
- STARD4 (StAR related lipid transfer domain containing 4)

Decreased expression (100):
- MT2A (metallothionein 2A)
- VCL (vinculin)
- B2M (beta-2-microglobulin)
- GLIS3 (GLIS family zinc finger 3)
- CALD1 (caldesmon 1)
- HSP90AA1 (heat shock protein 90 alpha family class A member 1)
- ZC3HAV1 (zinc finger CCCH-type containing, antiviral 1)
- EXT1 (exostosin glycosyltransferase 1)
- SLC4A7 (solute carrier family 4 member 7)
- IGFBP7 (insulin like growth factor binding protein 7)
- TAX1BP1 (Tax1 binding protein 1)
- HSP90B1 (heat shock protein 90 beta family member 1)
- SERPINE2 (serpin family E member 2)
- ZSWIM6 (zinc finger SWIM-type containing 6)
- SMYD3 (SET and MYND domain containing 3)
- TFPI (tissue factor pathway inhibitor)
- PDLIM5 (PDZ and LIM domain 5)
- PSD3 (pleckstrin and Sec7 domain containing 3)
- SEC24D (SEC24 homolog D, COPII component)
- HSPA5 (heat shock protein family A (Hsp70) member 5)
- TPM4 (tropomyosin 4)
- ASCC3 (activating signal cointegrator 1 complex subunit 3)
- RPL11 (ribosomal protein L11)
- CHD9 (chromodomain helicase DNA binding protein 9)
- RAI14 (retinoic acid induced 14)
- STC1 (stanniocalcin 1)
- PRKCA (protein kinase C alpha)
- HDLBP (high density lipoprotein binding protein)
- DCBLD2 (discoidin, CUB and LCCL domain containing 2)
- IGFBP3 (insulin like growth factor binding protein 3)
- PTMA (prothymosin alpha)
- YWHAZ (tyrosine 3-monooxygenase/tryptophan 5-monooxygenase activation protein zeta)
- N4BP2L2 (NEDD4 binding protein 2 like 2)
- CD44 (CD44 molecule (IN blood group))
- RAD51B (RAD51 paralog B)
- PKM (pyruvate kinase M1/2)
- ITFG1 (integrin alpha FG-GAP repeat containing 1)
- CXCL3 (C-X-C motif chemokine ligand 3)
- IARS1 (isoleucyl-tRNA synthetase 1)
- AHNAK (AHNAK nucleoprotein)
- CYP1B1 (cytochrome P450 family 1 subfamily B member 1)
- TOP1 (DNA topoisomerase I)
- MAML2 (mastermind like transcriptional coactivator 2)
- H3-3B (H3.3 histone B)
- ARL6IP1 (ARL6 interacting reticulophagy regulator 1)
- ADAMTS6 (ADAM metallopeptidase with thrombospondin type 1 motif 6)
- PTGES2 (prostaglandin E synthase 2)
- PRKDC (protein kinase, DNA-activated, catalytic subunit)
- ACTG1 (actin gamma 1)
- MORF4L2 (mortality factor 4 like 2)
- PTPN12 (protein tyrosine phosphatase non-receptor type 12)
- PRSS23 (serine protease 23)
- CCDC88A (coiled-coil and HOOK domain protein 88A)
- CLIC4 (CLIC family member 4)
- ANLN (anillin, actin binding protein)
- MEF2A (myocyte enhancer factor 2A)
- PDIA3 (protein disulfide isomerase family A member 3)
- CAV1 (caveolin 1)
- NUCKS1 (nuclear casein kinase and cyclin dependent kinase substrate 1)
- DPYD (dihydropyrimidine dehydrogenase)
- MAP4 (microtubule associated protein 4)
- TNS3 (tensin 3)
- TAS2R14 (taste 2 receptor member 14)
- MYOF (myoferlin)
- MBNL1 (muscleblind like splicing regulator 1)
- RABGEF1 (RAB guanine nucleotide exchange factor 1)
- RBM6 (RNA binding motif protein 6)
- AP2B1 (adaptor related protein complex 2 subunit beta 1)
- CALM2 (calmodulin 2)
- CDK6 (cyclin dependent kinase 6)
- COL6A1 (collagen type VI alpha 1 chain)
- FBXO11 (F-box protein 11)
- GFPT2 (glutamine--fructose-6-phosphate transaminase 2)
- PMEPA1 (prostate transmembrane protein, androgen induced 1)
- SRPK2 (SRSF protein kinase 2)
- MAP1B (microtubule associated protein 1B)
- RASAL2 (RAS protein activator like 2)
- PRPF40A (pre-mRNA processing factor 40A)
- ANKRD17 (ankyrin repeat domain 17)
- HNRNPU (heterogeneous nuclear ribonucleoprotein U)
- SETD5 (SET domain containing 5)
- GLG1 (golgi glycoprotein 1)
- FBXL7 (F-box and leucine rich repeat protein 7)
- STAT3 (signal transducer and activator of transcription 3)
- CDR2 (cerebellar degeneration related protein 2)
- LNPK (lunapark, ER junction formation factor)
- KIF5B (kinesin family member 5B)
- MICAL2 (microtubule associated monooxygenase, calponin and LIM domain containing 2)
- WDPCP (WD repeat containing planar cell polarity effector)
- RPS2 (ribosomal protein S2)
- MRTFA (myocardin related transcription factor A)
- PRELID2 (PRELI domain containing 2)
- ATXN1 (ataxin 1)
- UBAP2 (ubiquitin associated protein 2)
- DOCK7 (dedicator of cytokinesis 7)
- ERC2 (ELKS/RAB6-interacting/CAST family member 2)
- TTC3 (tetratricopeptide repeat domain 3)
- PHF21A (PHD finger protein 21A)
- RNF24 (ring finger protein 24)
- MTPN (myotrophin)
